Organism: Homo sapiens
Source: Harmonizome dataset NIBR DRUG-seq U2OS MoA Box Gene Expression Profiles
Set type: drug perturbation
Association: gene-drug perturbation associations by differential expression of gene following drug perturbation
Measurement: gene expression by RNA-seq

Increased expression (5):
- MT1E (metallothionein 1E)
- MT2A (metallothionein 2A)
- TMSB10 (thymosin beta 10)
- SPANXN5 (SPANX family member N5)
- FTL (ferritin light chain)

Decreased expression (25):
- RPL18 (ribosomal protein L18)
- RPS3 (ribosomal protein S3)
- LAMTOR4 (late endosomal/lysosomal adaptor, MAPK and MTOR activator 4)
- C12orf57 (chromosome 12 open reading frame 57)
- TMSB4X (thymosin beta 4 X-linked)
- RPS5 (ribosomal protein S5)
- MAGED1 (MAGE family member D1)
- ANAPC11 (anaphase promoting complex subunit 11)
- COX8A (cytochrome c oxidase subunit 8A)
- PHPT1 (phosphohistidine phosphatase 1)
- LSM7 (LSM7 homolog, U6 small nuclear RNA and mRNA degradation associated)
- KRT17 (keratin 17)
- GPX1 (glutathione peroxidase 1)
- VPS28 (VPS28 subunit of ESCRT-I)
- C1orf198 (chromosome 1 open reading frame 198)
- ATOX1 (antioxidant 1 copper chaperone)
- SF3B5 (splicing factor 3b subunit 5)
- CENPM (centromere protein M)
- PTRHD1 (peptidyl-tRNA hydrolase domain containing 1)
- POLD4 (DNA polymerase delta 4, accessory subunit)
- RPS9 (ribosomal protein S9)
- ERG28 (ergosterol biosynthesis 28 homolog)
- NPC2 (NPC intracellular cholesterol transporter 2)
- KRT10 (keratin 10)
- CCDC167 (coiled-coil domain containing 167)

Gene set: AB-92-GP61_0.01uM
Dose=0.01uM, JTE-607 free base (Novartis, 9938545)
Link: https://pubchem.ncbi.nlm.nih.gov/compound/9938545
